Acrolein-20 mg/kg in Water-Rat-Kidney-3d
Rattus norvegicus, Enrichr library DrugMatrix

Set type: genes differentially expressed in rat or human cells and tissues after a compound
Resource: https://ntp.niehs.nih.gov/drugmatrix/

Up-regulated or higher (297):
Abhd14a, Abhd14b, Acaa1b, Acaa2, Acadm, Acadvl, Acox1, Acp5, Acss2, Adh1c, Adi1, Agxt2, Ahcy, Ak3, Ak4, Anapc2, Ankrd46, Araf, Arf4, Arid2, Atp1b1, Atp5f1d, Atp5mc2, Atp5mc3, Atp5po,
Atp6ap2, Atp6v1c2, Bckdk, Bdh2, Bri3, Bsg, Btbd2, Btf3, C17h6orf62-ps1, C1qbp, Ca2, Calm3, Canx, Cbx6, Ccni, Cd63, Cdo1, Cggbp1, Chd1l, Chst10, Churc1, Cisd1, Clcnka, Clp1, Cltc,
Cnpy3, Coa5, Col4a5, Copa, Cpq, Cpt1a, Crtap, Cryz, Ctbp1, Ctdsp1, Cth, Cubn, Cul3, Cyb5a, Cyp2e1, Cyp4a8, Dab2ip, Dcn, Ddx27, Decr1, Degs1, Dhrs1, Dhtkd1, Dio1, Dmgdh,
Dock8, Dpp4, Dsp, Echs1, Eci3, Egln1, Ehhadh, Eif4g2, Ep300, Epcam, Ergic1, Esd, Etnk1, Ezh1, Ezr, Fbp1, Fhl1, Fhl2, Fmo1, Fn3k, Folr1, Fth1, Furin, G0s2, Gabarap,
Gamt, Gclc, Gclm, Glb1, Gldc, Glul, Glyatl2, Gnb1, Gpx3, Grn, Gsta2, Gstp1, Gstt3, Hadh, Hand1, Hbs1l, Hcfc1r1, Herpud1, Hibadh, Higd2a, Hipk1, Hmga2, Hnmt, Hpn, Hsbp1,
Id1, Id3, Idh3g, Igfbp5, Il33, Inmt, Itm2c, Ivns1abp, Jagn1, Jam2, Kansl2, Kcna2, Kdelr1, Kgd4, Kiaa1191, Klf15, Klk1b3, Pnp, Kmt2b, Lad1, Lamp1, Lamtor1, Ldha, Lgals3bp, LOC100125365,
LOC120102456, Lrp2, Lrpap1, Ltbp4, Macrod1, Maf1, Manba, Marchf6, Mbd3, Mbtps1, Med25, Mims1, Mllt6, Mpst, Mrfap1, Mrps24, Msrb1, Mtarc1, Myh9, Nat8f3, Ncln, Ndufa3, Ndufb11, Ndufs7, Nedd4,
Nherf1, Nipsnap1, Nit1, Nit2, Nlgn2, Nme3, Nr0b2, Nr1h4, Nr2f2, Nudt4, Nus1, Osgin1, Oxa1l, Pabir1, Pah, Pbld1, Pccb, Pck1, Pdcd7, Pecr, Perp, Pgam1, Pgrmc1, Plau, Plbd2,
Plekhb2, Pnpla2, Pole4, Ppp1r1a, Ppp1r1b, Ppp2ca, Ppp2r1b, Prodh1, Prr14l, Prss8, Psma1, Psmd2, Ptgds, Pttg1ip, Pyroxd2, Rab11b, Rab29, Rack1, Rad23b, Rap1gap, Rbpms2, Ren, Rere, Retsat, RGD1561181,
Rhoa, Rhot1, Rmnd5a, Rnf114, Rnf19a, Rnf5, Rnpep, Rnps1, Rpl10a, Rpl29, Rps15, Rps3a, Sec31a, Selenbp1, Selenop, Septin4, Sert1, Sf3b2, Shank3, Shisa5, Slc22a2, Slc25a10, Slc25a3, Slc27a2, Slc37a4,
Slc3a1, Slc48a1, Slc6a18, Slc7a12, Slc7a7, Slc7a9, Smpd1, Snw1, Snx3, Snx33, Sostdc1, Sptbn1, Srsf11, Srsf5, Stmp1, Stradb, Sult1a1, Sypl1, Taldo1, Tcp1, Thada, Tjp1, Tln1, Tmbim6, Tmem176a,
Tmem50a, Tmem50b, Tmlhe, Tmt1a, Tns1, Tomm22, Tpt1, Trim28, Tst, Ttyh3, Ube2z, Unc5a, Uso1, Usp5, Vdac2, Vegfa, Vkorc1, Wbp2, Wls, Xylb, Ybx3, Zc3h7b

Down-regulated or lower (303):
Abcc4, Abhd17c, Acat1, Acsl4, Acsm2, Actr10, Adamts1, Add3, Adora3, Aif1, Akap12, Akr1a1, Akr7a3, Alas2, Alb, Ankrd13c, Anpep, Anxa1, Apcs, Apoc1, Aqp7, Arl2bp, Armc10, Atf3, Atp2b1,
Atp5f1a, Atp5f1c, Atp5mc1, Atp5mf, Atp6v0b, B3galnt1, Bag3, Banf1, Bckdhb, Bend5, Bmal1, Bola1, Bola3, Btg2, C18h18orf32, C5h1orf210, Calb1, Calml4, Capn15, Ccl2, Ccn2, Ccnt2, Cd74, Cdc42, Cdc50a,
Cela1, Cfl1, Chchd3, Cideb, Cnn3, Col6a3, Commd8, Comt, Cops2, Cops9, Cotl1, Cox7b, Creg1, Crym, Ctsl, Cxcl12, Cxxc5, Cyb5b, Cycs, Cyp51, Dao, Ddit4l, Defb1, Depp1, Dnajc15,
Dnpep, Dpp7, Dstn, Dusp11, Dusp7, Echdc1, Eef1b2, Eef2, Eif3a, Eif4e, Eif5, Eln, Emc10, Enpep, Espn, Etf1, Fads1, Fahd2a, Fbln5, Fgf9, Fos, Fxyd2, Fyttd1, Gadd45a, Galnt2,
Gatm, Gbe1, Gda, Glod5, Gpm6a, Grhpr, Grpel1, Gsta3, Gucy1b2, H1f0, Hao2, Hdip1, Hexa, HIST1H4B, Hmgb1, Hmox1, Hnrnpk, Hp, Hrg, Hspa5, Hspe1, Hypk, Iah1, Idi1, Ifrd1,
Inhbe, Irf2bpl, Jmjd1c, Jun, Junb, Kank1, Khk, Kifc1, Klc1, Klf4, Klf6, Kmo, Kmt5c, Krt7, Lactb2, Ldhal1, Ldhd, Lhpp, Lman1, LOC103690178, LOC302085, LOC690109, Ltap1, Luc7l2, Lyz2,
Mdh2, Med1, Micos10, Mmp14, Mmp2, Mpc1, Mrpl16, Mrpl18, Mrpl27, Mrpl28, Mrpl43, Mrpl45, Mrps23, Mrps25, Mrps35, Mxd4, Ndrg1, Ndufa10l1, Ndufa5, Ndufb7, Ndufb8, Ndufs2, Ndufs6, Ndufv2, Nedd4l,
Nedd8, Nfe2l2, Nme2, Nptxr, Nrep, Nt5e, Ntmt1, Ostf1, Pacc1, Paics, Palm2akap2, Park7, Parp16, Pdcd2, Pdia3, Pgk1, Phb2, Pitpnb, Plpp3, Pmpca, Pmvk, Pnrc1, Prdx1, Prodh2, Prph,
Psma2, Psma4, Psma5, Psmb3, Psmb4, Psmc2, Psph, Pth2r, Pts, Pxmp2, Qki, Rab17, Rab5if, Raly, Ran, Rarres2, Rbbp7, Rbis, Rbp1, Rcor1, RGD1563521, RGD1564906, RGD1565157, Rhoc, Rida,
Rnaset2, Rnls, Rpl10, Rpl23, Rpl32, Rpl35a, Rpl39, Rpl6, Rps17, Rps19, Rps6, Rps8, Rpsa, Samm50, Sar1b, Sars1, Sc5d, Scn4a, Secisbp2l, Selenoh, Sertad2, Slc16a1, Slc17a5, Slc22a12, Slc25a30,
Slc25a4, Slc39a8, Sod1, Sod2, Sparc, Spp1, Spp2, Srxn1, Stmn1, Stt3b, Sult1c2a, Tagln, Tagln2, Tbca, Tceal8, Tceal9, Tes, Tff3, Tgoln2, Timm10, Tmem14c, Tmem252, Tmem256, Tnc, Tnfrsf12a,
Tnfsf12, Trak1, Trim35, Trir, Tsc22d1, Tsc22d4, Tsku, Tspan3, Tuba1b, Tubb4b, Txn1, Tyrobp, Uba2, Ugdh, Umod, Uqcc2, Uqcrh, Use1, Vmp1, Vps51, Washc3, Wbp1l, Ybx1, Ywhah, Zc3h15-ps3,
Zdhhc16, Zfp36, Zfp36l1
